CPC004 VCAP 24H-danazol-10.0
Homo sapiens, Enrichr library LINCS L1000 Chem Pert

Set type: genes differentially expressed after treatment with a drug or compound
Resource: https://clue.io/

Up-regulated or higher (53):
PROS1, AMDHD2, PTGDR, DNMT3L, ADO, DPM2, SOS2, ADH5, TRAPPC6A, ARID5B, ACSBG1, ANP32A, ARFGAP2, REX1BD, EN2, FZD1, GCAT, CCL18, PLS1, IL17RC, CFH, CFLAR, CHRNA4, BABAM2, CCDC144A,
CCNA2, EXT2, AKT3, CEBPD, AAGAB, ACKR4, B9D2, ATP2B1, EPN2, CLEC16A, CYP2R1, DNAJC6, BAIAP2, AKR1C2, CDC14A, MTMR7, APOE, EDEM3, ATP2A2, DPYSL4, BIN3, ECEL1, ATP6V0E1, ZWILCH, KLHDC2,
ARHGAP12, PKIG, HEXA

Down-regulated or lower (115):
HAO2, ADGRA2, ARMC8, DENR, HAUS6, STAT5B, UBE3B, AMBRA1, HLA-DRA, IL27RA, CLEC5A, DPY19L2P2, TIMM17B, ADCY1, EIF4EBP1, ADGRE3, ZC2HC1C, ACTB, FOLH1, MYL9, H2AC4, TSLIG2, ITGB5, PSMG1, DUSP3,
BTN3A1, RBM15B, ZNF862, ABHD2, ADAM5, DEGS1, PSME2, KCNK7, TPD52L2, ARID5A, CCNH, DTNA, CRYZ, AMH, ARFGEF2, ARAP3, PRAMEF12, ARSD, KAT8, FRAT2, CHIC2, ATP8B4, PLEKHH3, ARF1, EED,
GART, BCL6, ADI1, NOS2, NRG1, CDKN2D, GM2A, DBN1, HNRNPL, ACTR5, ANKHD1, KNOP1, CHD9, EXOSC4, DGKA, KIFBP, NR4A2, FGFR2, COBLL1, LAGE3, ARL1, SPTAN1, HGF, NALF2, GK,
GUCY1A2, COX5B, PTPRK, TGFBR2, TRAPPC13, CD47, HSPA1A, LSR, OXCT1, CHRNA4, FXYD3, LRRC41, TAFAZZIN, LINC00652, SMNDC1, C7, CDK1, AKT1, DCAKD, TAF6, PAFAH1B3, RPL39L, ANKRD12, APPBP2, HPCA,
CTTN, CRK, CNOT4, CLK4, CAPN2, CES3, COA1, CD320, ANKRD36BP2, ANAPC5, H2AC6, CABIN1, CDK7, REEP4, PIP4K2B
